Gene list: CPC019 VCAP 6H-BRD-K43226598-10.0
Species: Homo sapiens
Database: Enrichr library LINCS L1000 Chem Pert
Set type: genes differentially expressed after treatment with a drug or compound
Resource: https://clue.io/

Up-regulated or higher (32):
AMT ARHGAP28 C6orf47 NAXD EP400 ASGR2 CLEC4A BRCA2 BASP1 APOC4 MAP7D1 MNAT1 CDC14B EIF3G CA12 BATF CLU CBFA2T2 BET1 MIA2 CHRDL1 GNB5 RAB27A CNOT8 ADH5
DSG2 AMZ2 NOTCH1 ABL1 FUBP1 LINC00574 CHCHD7

Down-regulated or lower (10):
- COX7C (cytochrome c oxidase subunit 7C)
- CPA2 (carboxypeptidase A2)
- CREM (cAMP responsive element modulator)
- EHD3 (EH domain containing 3)
- ERG28 (ergosterol biosynthesis 28 homolog)
- EXT1 (exostosin glycosyltransferase 1)
- HNRNPH2 (heterogeneous nuclear ribonucleoprotein H2)
- ITPR1 (inositol 1,4,5-trisphosphate receptor type 1)
- JPT2 (Jupiter microtubule associated homolog 2)
- KRT4 (keratin 4)
